# K562 THIOTEPA 100NM 24H

Organism: Homo sapiens
Source: Enrichr library Sciplex Drug Perturbation Signatures 2025
Set type: genes differentially expressed after treatment with a drug or compound
Resource: https://jaspar.elixir.no/

Up-regulated or higher (497):
ADAM10, RPL37A, ASXL2, EXOC1, SOAT2, FUS, ARHGEF12, ZNF346, CBFA2T2, BMP2K, F2RL3, LONP2, MUSK, ELOF1, ARL8B, TRAK2, ACVR1, B3GALNT2, TTC3, FOXO3, CAMTA1, ATM, XYLB, EDEM3, NUDT3,
ADD3, HMGCS1, DLGAP4, DNAJC5, KIFC1, RICTOR, RHOBTB3, EZR, UQCR11, CDKAL1, PCSK6, SEC62, RALA, SACK1D, VPS53, PROS1, GPATCH2L, TNFAIP8, ARHGAP12, RTN4, PLOD1, PPP6C, RTF1, BSG, ZGRF1,
RPL15, BIRC5, ZBTB44, EYA3, PPP1R9B, GRAMD4, SCAF11, UBAP2, KPNA4, SEPTIN11, PPP3CB, PLEC, DSCAM, HYOU1, HSDL2, RARS2, ACTR3C, CENPF, RHD, RRP1B, TSTD2, GRB10, GOLM2, FANCB, SLC38A1,
ILKAP, KMT2E, ADGRV1, MGAT5, GDNF, ANKS6, PPP2R2A, BACH2, WASF2, ZRANB2, TBC1D5, POC1B, SLCO2B1, UBTF, RPL27, YARS1, GDI2, PABPC1, TIMP1, IL16, NR3C1, SIMC1, ATL2, CNST, NBAS,
CTNNA1, CSDE1, POLR3G, AARS1, POLR2A, ZNF143, ZCCHC7, H4C8, ATRN, TNFRSF1B, CD47, TTC28, ESYT1, KIF1B, PRKAA1, RNF11, UCK2, NUCKS1, WRN, HM13, IGF2BP3, KAZN, RNF145, MAPK8IP3, PPP1R12B,
GULP1, GMPS, RPL10A, EIF3F, PTBP3, H1-10, SEL1L3, ZC3H7A, TMEM33, SCARB1, MTHFR, VAPB, RBM15, SOS1, ZBTB35, CLIP2, RPS23, SERP1, EIF4ENIF1, PTOV1, ACSL3, COQ4, ARIH2, PDE7A, HSPA4L,
NARS1, DHX32, SEMA4B, AAK1, UQCC2, CHID1, TMED9, LUC7L, SFPQ, INTS4, ATP2C1, TUT4, COP1, PTRH2, STEAP1B, HOMER1, ADAR, NDUFB9, HBG2, GMPR, PHF3, CSNK1A1, ST3GAL2, PTK2, TENM1,
LPIN2, LIMD1, STRBP, HBA1, MBNL2, RPL32, CDC27, RANBP9, PPP6R2, RPS6KC1, MYO18B, NUB1, SFXN2, LRPPRC, NFIB, TMEM248, ANAPC5, VOPP1, SLC6A8, USP7, LNPK, HIP1, SNX4, ZYG11B, OTUB1,
LRCH3, TYW1B, TMBIM6, PTBP2, MPG, PICALM, STIP1, MARCHF8, HBA2, MORC3, TOP2A, AK3, HEPH, SORCS1, CDC73, KIAA0232, STXBP5, TSC22D2, JPT1, H2AZ2, RPL4, DIPK1A, CWC27, NUP35, HADHA,
NACC2, VPS52, COG5, DENND5A, NRF1, CDC42SE2, TMEM44, CDK5RAP2, IPO11, ZNHIT6, BTBD7, YES1, RPLP1, UPF2, UBE2N, ASCC1, DDX17, CCNF, MIA3, XIAP, MORC2, ITCH, LNPEP, EIF3A, OSBPL8,
MACO1, KLHL20, GXYLT1, DYNLRB1, CLYBL, RPL12, MED13L, USO1, TTI1, MARCHF3, NARS2, RLF, FOXJ3, TFRC, CAPZA2, CTDSPL, H2AC6, PSMD5, DDX10, TMED3, BCL6, CPNE7, PSMC2, ACAP2, SMIM14,
NAP1L1, NMU, PRC1, HDLBP, NDUFC2, STK24, XRCC4, CRY1, RAP1A, SNRNP200, ZNF782, FBXO9, KIAA1958, SIN3A, BRD10, RPL19, RPLP2, SFTPA2, PARG, CYBA, FBXL13, LCA5L, CD58, DCLRE1C, HNRNPH3,
SPAST, EPB41, CNNM4, NCOA6, DOCK9, IL23R, SLC25A37, BUB1, LATS1, CEP83, RPTOR, DARS1, HLTF, WDFY2, POLR1A, DHCR7, CALU, EIF4G3, RUNX1, ZNRF1, VPS39, SERPINA2, SLC25A21, ANKIB1, DESI2,
NUP107, ATAD1, OGA, LBR, MFGE8, NONO, FLNA, NUDT19, MTDH, ACLY, RPLP0, SUPT3H, RPS18, FNDC3B, DNPEP, CNOT6, EXOC6, PKN2, NKTR, GATAD2B, BMAL2, CBFB, NUP205, THOC2, DENR,
DOT1L, CASP8AP2, ZNF721, AFG2A, YWHAZ, MLH1, SMAP1, CCDC91, IRAK2, ECE1, NIPSNAP2, TASOR2, HDAC4, LRIF1, NOL8, CPED1, FNDC3A, KCNQ5, DCHS2, IARS1, KIF20B, DGCR2, RPS14, TBCE, RIC8B,
FDPS, GOLIM4, CDCP1, GSE1, MAPK1, GOLPH3, HSP90AB1, CREB1, FYCO1, GCLM, LSR, SCAF8, STAU1, LDAH, DNAJC16, FAM234A, TAF8, ARID1B, FBXO42, CAPZA1, KNTC1, CD46, MIPEP, MYO1D, HBE1,
TBC1D15, PIGU, LMAN2, CLIC4, CALR, ZNFX1, RCOR1, AAGAB, CCDC8, COPB1, GFM2, RAB6A, ANTXR2, ACACA, TFDP2, CYP20A1, TCF3, HBG1, PSEN1, DOK7, ASPM, LRCH1, RRM1, CHMP4B, URB1,
TFPI, HYCC1, USP45, CDC42BPA, DAAM1, RSRP1, VARS1, KCMF1, TMOD1, ENOSF1, NF1, ITFG1, MAP2K2, DCAF6, ELP4, MRPS18C, CEP85, KIF18A, LRP10, CBL, ACBD3, CDK19, FOXP1, MICAL2, DNAJC6,
NMT1, PRAME, HIPK2, ARL5A, TUBA1B, NDC80, SPG11, OXCT1, SCN9A, TOM1L2, PGAP2, IBTK, DHDDS, TACC1, TAX1BP1, IPO9, TGFB1, SPIRE1, SLC38A2, SCFD1, LRBA, PAXBP1, GAN, FBXO11, P2RX1,
IQGAP1, CRADD, MKLN1, PXK, AHCTF1, LOC112694756, H2BC15, VAPA, STRN, TLK1, PLK1, NLRP1, USP37, BRIP1, SMARCC2, SPCS2, CLSTN1, LSM3, ELAPOR2, CD63, RAI14, HECTD1

Down-regulated or lower (499):
NSUN2 ECM1 EPB41L2 COMT CADM2 PPIG NEK1 SEL1L PRRC2B ZNF83 HELZ VEZT NCOR2 UBE2E1 ABL2 HNRNPD PRKX EDARADD TUBB LDLR CNKSR3 FBXO17 NUDCD3 MFSD11 ZFAND3
SUCLG2 RNF24 AFF1 RNASE3 CARD11 PTPN11 PIAS2 AURKA PI4KA RHBDD2 PHF19 ATRX TPI1 SCAF4 HS2ST1 DNA2 CHERP FKBP8 ILRUN KRT8 DCAF5 SEPTIN6 TOP2B DPEP2 LPIN1
ORAI2 NUDC KRTAP11-1 POTEF LTN1 STAG2 SNX29 HMG20A GGA2 RIPOR3 IGF2BP2 XRCC2 YDJC PSMD1 PHTF2 ZNF846 ANKRD17 HSP90B1 VWA8 RPL36 CRPPA POLK ZC3H3 PCNP ZYX
ATAD2 RAD54L2 CELF2 BCAS3 IL27RA PPARD ZNF609 PCSK7 P4HB NSD2 VPS13B JADE1 RSPRY1 AK1 CREB3L2 MRTO4 MBD5 ZMYND8 MYB GRSF1 PACS1 LIMA1 FCHO1 NCAPD2 ZEB2
ZNF207 HEATR1 PDE4D ZNF148 BCAP29 CBFA2T3 FBXW7 MADD UBE2R2 STIM2 DHX15 YWHAB JMJD1C WARS1 ABCA7 ENOX2 MND1 RPRD2 TBL1XR1 INTS6 AMBRA1 EMC3 WWOX CFLAR DDX6
BRCA1 ROCK1 RPL8 AGPAT4 FYB1 GAPDH KIAA1328 FAM168A ZKSCAN5 PLCD1 PTPN1 DNAJC7 MIS18BP1 PPM1F HSPA9 KHDRBS1 CDK6 CLASP2 APBA2 DIP2B TIAM2 QSER1 RNF4 MCM4 ELOVL6
MAP4 SPTBN1 MYO1E QKI TNRC6B TPM3 ZNF407 PKM PHF20 UBE3D SH3BP5 ARHGAP15 TRAP1 FZR1 STRIP2 MSN TPR SP3 HECTD4 SERPINB6 ARHGAP18 GGPS1 LARP1B TNRC18 STON2
EXOC3L2 PA2G4 FLOT1 BAIAP2L1 NPEPPS TAOK1 MDN1 PIP5K1B ALDH1A2 SGMS1 PROC FASTKD1 RPS16 RB1CC1 GIPR PCDH9 RBM39 THADA FBXO5 EP300 ZNF638 MLLT10 CD81 AGPS PRKDC
PTGES2 RFX2 NPTN METAP1D KDM3B PPP2R5C TASP1 EIF3E KMT5B SLC23A1 GSR NCAM2 FAM13B MYLIP DNAJC1 SLC12A2 PLCL1 TRIM24 GCN1 SATB2 ARHGAP24 PRKAR2B WDR44 TRMT112 PARD6B
DPP8 MTCL2 ASPH STAT5A UBXN4 CFAP20DC TPST2 MEIS2 GRAMD1A SLC20A2 HOOK3 MAML1 PRKCSH SRP72 FKBP5 YME1L1 SPPL2A CCAR1 GMDS SLC25A23 MYO3B MSI2 KRT18 PTPRJ ACSL4
RFC2 DYNC1H1 KIDINS220 USP6NL PDCD6IP DCAF7 GATAD2A PES1 MED13 MTOR NUMB CFH ATP5MC3 NDUFAF6 LDHB CASS4 ABCC5 SLC16A1 PARVB FPGS NEDD4L WDR36 SRPK1 TRIM56 SMIM44
RDX ZBTB41 NFIA USP25 TEAD1 DHX29 XXYLT1 ARID4B RANBP10 MBNL1 EPS15 CCT3 AVL9 ARHGAP42 ADAMTS3 SAP130 RPS8 PCNX4 ZNF621 DEPDC1B YWHAG CD2AP ABL1 ATP2A2 PGK1
ATF7IP2 BRAF RNF10 GOLGA4 PMEPA1 KLHL22 DAG1 MYO16 DLGAP3 AGPAT5 GIGYF2 REV3L TENT2 HIVEP1 RHOT1 AKAP1 SRSF4 SMAD3 MRPL40 DSG2 SMURF1 CLASP1 MAP3K4 BLTP2 OSBPL9
FHIT PITPNM2 CYSTM1 MPHOSPH9 CCDC12 TMEM131 ABHD2 NACC1 MTCH2 ANKRD28 LSM12 WDFY3 TAF3 RPL7 BCL2L1 FGD6 NCALD MYO6 SEPTIN9 RNF168 MPZL1 CAPZB MYO9B HMGXB4 METTL16
LRRC8B HADHB TCF12 LIMS1 NPM1 LUZP1 WDPCP DNASE1 UBE2K SETX HERC1 RPL28 CAVIN1 ZFYVE9 SAFB2 NFAT5 THSD4 ACTN4 PIK3CG MKNK2 LRP6 TFCP2 TLK2 CCT6A TTC7B
ANP32B PPA1 ANKRD27 SCAND3 ZFPM2 HNRNPC KLHDC10 GALNT15 PPP2R5A FARS2 ZBTB11 SLC25A42 ABCB7 LSG1 SSR1 VPS37A YTHDC2 EFTUD2 HIBCH STK38 RAD54L DENND1A CERS6 RNF157 STAU2
CPSF2 RPL6 EGLN3 REST ATG7 DNM2 USP32 BICD1 RPL30 PPP6R3 R3HDM1 TPX2 BAZ2B CTBP2 CMIP RNGTT DEAF1 PHF14 PARK7 ARF4 KIF2A SMYD3 TBC1D32 KDELR1 MYDGF
SCMH1 FUBP3 MED27 DHX37 SSH2 TAF15 SACK1A CHKA MEF2C ARHGAP6 URI1 UBR4 TLN1 ASCC3 SPRED1 S100PBP KNL1 OCIAD1 MAPKAP1 BBX WDR7 TLE5 TNPO2 ARL15 TMSB10
PITPNA ARPC5L GRAP2 DENND4A ZBTB7A IMMP2L TBCK TCP1 DBF4 KCNAB2 SLC7A1 MYCBP2 RPL37 EIF2B3 NUP98 NCOA4 PPM1H STAT1 H3-3B DDI2 MCU USP34 SNX2 DRC8 SMC4
CNOT1 RELN NSMAF SUGP2 GNAS PUM3 RC3H1 PPHLN1 SIPA1L3 STT3B ANKRD11 KIF21A PIP5K1C PAFAH1B2 CSTPP1 PHF12 BCOR FGF13 TRIT1 ANKS1A GPHN PRRC2C CEP170 PDIA3
